# CPC006 JHUEM2 6H-16-hydroxytriptolide-0.08

Organism: Homo sapiens
Source: Enrichr library LINCS L1000 Chem Pert
Set type: genes differentially expressed after treatment with a drug or compound
Resource: https://clue.io/

Up-regulated or higher (60):
- AAK1 (AP2 associated kinase 1)
- AMHR2 (anti-Mullerian hormone receptor type 2)
- ANK1 (ankyrin 1)
- APOBEC3A (apolipoprotein B mRNA editing enzyme catalytic subunit 3A)
- ARHGAP26 (Rho GTPase activating protein 26)
- ATP2B2 (ATPase plasma membrane Ca2+ transporting 2)
- ATP5PF (ATP synthase peripheral stalk subunit F6)
- BIN3 (bridging integrator 3)
- C6orf62 (chromosome 6 open reading frame 62)
- CAMK2B (calcium/calmodulin dependent protein kinase II beta)
- CAPG (capping actin protein, gelsolin like)
- CD3E (CD3 epsilon subunit of T-cell receptor complex)
- CD46 (CD46 molecule)
- CDK10 (cyclin dependent kinase 10)
- CEACAM3 (CEA cell adhesion molecule 3)
- COMMD8 (COMM domain containing 8)
- CORO1A (coronin 1A)
- COX7B (cytochrome c oxidase subunit 7B)
- CPNE6 (copine 6)
- CRY2 (cryptochrome circadian regulator 2)
- CTBP2 (C-terminal binding protein 2)
- CYP1A2 (cytochrome P450 family 1 subfamily A member 2)
- DCAF11 (DDB1 and CUL4 associated factor 11)
- DNTTIP2 (deoxynucleotidyltransferase terminal interacting protein 2)
- DPT (dermatopontin)
- DRP2 (dystrophin related protein 2)
- DTNA (dystrobrevin alpha)
- ECEL1 (endothelin converting enzyme like 1)
- ECPAS (Ecm29 proteasome adaptor and scaffold)
- EIF4B (eukaryotic translation initiation factor 4B)
- ENDOU (endonuclease, poly(U) specific)
- ETAA1 (ETAA1 activator of ATR kinase)
- ETF1 (eukaryotic translation termination factor 1)
- FOXG1 (forkhead box G1)
- HAVCR1 (hepatitis A virus cellular receptor 1)
- IFT22 (intraflagellar transport 22)
- IL16 (interleukin 16)
- IL17RC (interleukin 17 receptor C)
- IMPG1 (interphotoreceptor matrix proteoglycan 1)
- KAZALD1 (Kazal type serine peptidase inhibitor domain 1)
- KCND3 (potassium voltage-gated channel subfamily D member 3)
- KIAA0319L (KIAA0319 like)
- LDAH (lipid droplet associated hydrolase)
- LDLRAP1 (low density lipoprotein receptor adaptor protein 1)
- LHCGR (luteinizing hormone/choriogonadotropin receptor)
- LONP2 (lon peptidase 2, peroxisomal)
- MTCL1 (microtubule crosslinking factor 1)
- NR3C1 (nuclear receptor subfamily 3 group C member 1)
- NR3C2 (nuclear receptor subfamily 3 group C member 2)
- OSBPL7 (oxysterol binding protein like 7)
- PRPF18 (pre-mRNA processing factor 18)
- PTMA (prothymosin alpha)
- RRAGA (Ras related GTP binding A)
- SIGLEC8 (sialic acid binding Ig like lectin 8)
- STX1A (syntaxin 1A)
- TADA3 (transcriptional adaptor 3)
- TNFRSF25 (TNF receptor superfamily member 25)
- WWC2 (WW and C2 domain containing 2)
- ZNF821 (zinc finger protein 821)
- ZNF83 (zinc finger protein 83)

Down-regulated or lower (75):
ACAN, ACAP1, ADH5, AIPL1, AMACR, ANGPTL2, ANKRD10, ANKRD36BP2, AOC4P, APOC4, APOD, APOE, ARPP19, ASB1, ASGR2, ASMTL-AS1, ATP2C1, ATXN7L1, BAZ2A, BMAL2, BRCA2, BRD4, CA4, CALU, CAPRIN1,
CASP3, CDK7, CDKN1C, CENPC, CHI3L1, COL9A2, CSRNP2, CTSH, CYLD, CYP1A1, DCAF8, DDX4, DENND4C, DHRS2, DLEC1, DLG1, DMAC2L, DNAH6, EED, EGFR, EML3, FGFR1, FN1, FNBP1, GAA,
GINS3, GM2A, GUCA1A, GYS1, HDAC6, HLA-B, IL13RA1, ITFG1, ITFG2, KIF14, KLHL21, LIPA, LRPAP1, PPP1CA, PSMB10, PTPRK, RAB11FIP2, SPAG7, STXBP1, TCERG1, TFDP1, TMEM97, WASHC3, ZBTB3, ZNF586
